Organism: Homo sapiens
Source: Enrichr library LINCS L1000 Chem Pert
Set type: genes differentially expressed after treatment with a drug or compound
Resource: https://clue.io/

Up-regulated or higher (30):
- ATF2 (activating transcription factor 2)
- LOC145678
- ALG12 (ALG12 alpha-1,6-mannosyltransferase)
- ABI2 (abl interactor 2)
- HK1 (hexokinase 1)
- ETV2 (ETS variant transcription factor 2)
- CHRDL1 (chordin like 1)
- CAPN10 (calpain 10)
- ADD3 (adducin 3)
- AK2 (adenylate kinase 2)
- CD300A (CD300a molecule)
- CBFA2T2 (CBFA2/RUNX1 partner transcriptional co-repressor 2)
- ERG28 (ergosterol biosynthesis 28 homolog)
- BIRC2 (baculoviral IAP repeat containing 2)
- CAPN1 (calpain 1)
- CD47 (CD47 molecule)
- BET1 (Bet1 golgi vesicular membrane trafficking protein)
- DHX38 (DEAH-box helicase 38)
- GAR1 (GAR1 ribonucleoprotein)
- EPAS1 (endothelial PAS domain protein 1)
- EFCAB11 (EF-hand calcium binding domain 11)
- KIF15 (kinesin family member 15)
- IDUA (alpha-L-iduronidase)
- KBTBD11 (kelch repeat and BTB domain containing 11)
- GTF2H3 (general transcription factor IIH subunit 3)
- CD3E (CD3 epsilon subunit of T-cell receptor complex)
- NOTCH1 (notch receptor 1)
- CLEC4A (C-type lectin domain family 4 member A)
- MISP (mitotic spindle positioning)
- GJD2 (gap junction protein delta 2)

Down-regulated or lower (40):
- ABHD2 (abhydrolase domain containing 2, acylglycerol lipase)
- ACSBG1 (acyl-CoA synthetase bubblegum family member 1)
- ADAM10 (ADAM metallopeptidase domain 10)
- ADH5 (alcohol dehydrogenase 5 (class III), chi polypeptide)
- APBB2 (amyloid beta precursor protein binding family B member 2)
- ARMC9 (armadillo repeat containing 9)
- ATP6V1D (ATPase H+ transporting V1 subunit D)
- AURKA (aurora kinase A)
- BCL7A (BAF chromatin remodeling complex subunit BCL7A)
- BICD2 (BICD cargo adaptor 2)
- BSPRY (B-box and SPRY domain containing)
- CACNA1I (calcium voltage-gated channel subunit alpha1 I)
- CD40 (CD40 molecule)
- CD7 (CD7 molecule)
- CDC6 (cell division cycle 6)
- CHI3L1 (chitinase 3 like 1)
- COL11A2 (collagen type XI alpha 2 chain)
- EED (embryonic ectoderm development)
- EIF4E2 (eukaryotic translation initiation factor 4E family member 2)
- FAM149B1 (family with sequence similarity 149 member B1)
- FAM153A (family with sequence similarity 153 member A)
- FKBP4 (FKBP prolyl isomerase 4)
- GDI2 (GDP dissociation inhibitor 2)
- GOLGB1 (golgin B1)
- GRIA3 (glutamate ionotropic receptor AMPA type subunit 3)
- HADHA (hydroxyacyl-CoA dehydrogenase trifunctional multienzyme complex subunit alpha)
- HEATR1 (HEAT repeat containing 1)
- HSPH1 (heat shock protein family H (Hsp110) member 1)
- IFNA2 (interferon alpha 2)
- IGHM (immunoglobulin heavy constant mu)
- MELK (maternal embryonic leucine zipper kinase)
- PLP1 (proteolipid protein 1)
- PLXNA1 (plexin A1)
- RFX1 (regulatory factor X1)
- SH3BP5 (SH3 domain binding protein 5)
- SLC22A1 (solute carrier family 22 member 1)
- SSTR3 (somatostatin receptor 3)
- XBP1 (X-box binding protein 1)
- ZNF160 (zinc finger protein 160)
- ZNF586 (zinc finger protein 586)

Gene set: CPC014 A549 6H-BRD-K52911425-10.0
